Organism: Homo sapiens
Source: Harmonizome dataset LINCS L1000 CMAP CRISPR Knockout Consensus Signatures
Set type: gene perturbation
Association: gene-gene associations by differential expression of gene A following perturbation of gene B
Measurement: gene expression by L1000 assay

Increased expression (249):
MAP7, TPSAB1, VCAM1, PLAAT3, COMP, GNA11, CXCL14, AMDHD2, SLC20A1, TSPAN12, PTGS2, FASN, SLC38A1, MMP1, SCGB2A2, LGR4, PDZK1, NEAT1, ZBTB18, NPY1R, DDAH1, KCNN2, ZBTB20, KRAS, ENPP1,
ENPP2, PLCB3, PCK1, SKIC2, SCD, MBL2, APOD, SNRNP70, PMP22, MELK, NNMT, AGR2, SLIT2, DNMT1, DEGS1, GUSB, TYMS, FIS1, MET, PUF60, FKBP11, SEMA6A, BASP1, PILRB, STK26,
LPCAT1, TSPAN4, SLC29A1, EML3, PNISR, SLC39A6, GOLGA8A, TXLNA, CCL19, SACS, NOTCH2NLA, RAPSN, AKAP8, WDR7, LGR5, LDOC1, HAUS3, PRC1, ITPR3, CCDC92, LY6E, ANKRD10, GAS6, LIMCH1, USP48,
NINJ2, FEN1, MAN2C1, TNS3, SEPTIN10, PAXIP1, HMGB3, SFRP4, AMACR, MFHAS1, NAA15, LONP2, ACADVL, ADGRF5, DAB2, DDX39A, SLC39A14, GLA, AVL9, MMP3, DUSP5, NSD2, TACC3, GPAA1, LUC7L3,
PHACTR2, PLAT, AKR7A2, DPY19L1, AKT1, CRY1, NFIB, FNDC3B, CD320, KIF14, MOK, ESR1, RBPMS, GOLIM4, FOXM1, DKFZP586I1420, TRIM37, FSTL1, P4HTM, ABCB1, PTPRD, PLEC, OLFML2B, SETBP1, EIF3B,
ELN, VAMP1, EPB41L3, ECT2, STK25, SDC3, PGAM1, ABCC4, AGRN, ZBTB38, RGS5, OTUD4, AGAP1, RNASE1, FAM193A, TARDBP, PTP4A2, AXL, SMAD7, EMP3, ELAC2, MYO6, METTL3, NAA40, GATA2,
DAPK1, ELOVL5, ZNF12, BAD, SCGB1D2, SUV39H1, CDC25B, CDCA4, RUNX3, CCL8, CNOT7, SUGP2, VPS13A, KCTD5, MACROD1, PDGFRL, LMNB2, NCOR2, KLF13, PPP1R14B, THOC6, SCRIB, TNFAIP6, TNK2, GREM1,
DHCR24, C2CD5, PRP4K, SSH1, PDGFD, SMARCA4, CBX1, NME3, RPA1, TRIO, TTC39A, SLC75A1, ATP1B1, LSS, ZWINT, FADS1, SNX7, CROCCP2, FAM13A, AKR1C3, NSMF, CAPN2, ZZEF1, DNAJA3, DNAJB14,
FARP1, BRD4, RANGAP1, HOXC6, SERPINI1, IGFBP4, ACAD8, IPO9, MERTK, TNC, LRIG1, HMG20B, SLITRK5, SPRED2, MPHOSPH9, PLA2G7, SCAF4, PLK1, HIVEP1, TFF3, SUSD6, NDUFV1, TRMT11, WASL, PDE10A,
USP7, PDE4DIP, CXCL9, CGA, SLC4A2, SLC37A4, ANKRD11, DCLK1, TOX3, SYNE1, USP22, MLLT3, INTS1, ADCY9, ITGB5, PIP, DHX15, CCNL2, SKP2, GEMIN4, DYNLL1, UBR4, MSN, FBLN2

Decreased expression (250):
SSBP2, CSTA, TACSTD2, MAL, S100P, LCN2, DEFB1, SPRR3, S100A8, FXYD3, COG7, ALOX5, NIBAN1, CAMK2N1, PLBD1, PI3, S100A9, EIF5A, DHRS3, SERPINB2, GPRC5A, SLPI, IL1RN, KRT13, ANXA1,
KYNU, CSRP3, CXCL8, LYZ, IGFBP2, ATF3, KLK10, RGCC, RNASET2, MME, ADM, CNTN1, CLTB, LPAR6, DLK1, TSPAN31, ALOX5AP, TPM4, GYPC, SCNN1A, WASHC4, CFI, CEACAM6, GABRP, TREM1,
NEBL, MUC5AC, AKR1B10, KRT23, ZNF652, CCL20, RSL1D1, S100A7, LTF, TMPRSS4, LY6D, ZMAT3, ALDH1A3, C7, MT1F, CLDN10, FABP5, F3, MT1E, NCF2, ALB, SERPINA1, DNTT, ID1, SPRR1B,
ROBO1, ARHGAP15, SLC35E3, SH3YL1, KRT6A, SERPINA5, PHLDA1, RGS10, RAB25, ANXA3, CEACAM5, ANG, TARBP1, IFI16, KLK11, NRN1, GNA13, PLLP, ARPC3, ERAP2, CDH3, SCEL, IL6ST, HLA-DRB1, HSPD1,
MT1X, BLNK, RNF125, GASK1B, GDI2, PEG3, PLIN3, ID3, GALNT12, LTA4H, C5AR1, IL2RG, DAZAP2, THBS2, SPRR1A, CD74, DLST, GPM6B, KIF5C, KLK8, IL10RB, F2RL1, CD52, CASP2, SLC2A3,
TGFA, H2BC5, ARID4A, CPE, SH3GLB1, EVI2A, GATM, RCBTB2, SSR3, CYP4B1, GAPDH, H2AC6, ZNF91, IGLL1, PIGP, GPR65, C1orf54, ALDH5A1, IKBKE, ANXA11, ETHE1, LZTS3, SERPINA3, GUCY2C, MCL1,
LGALS3BP, SLC29A3, CADM1, MT1HL1, PEA15, AK4, OGFOD1, WFDC2, CRABP2, NREP, CHST15, PLAUR, SLC2A10, SMAGP, VNN1, MAP1LC3B, CTSS, PADI2, CYBB, EIF2S3, MT1G, TRMT2B, OPHN1, SRPX2, CEMIP,
SLC12A8, DDIT3, CLEC5A, HBB, BEX4, NMU, SPINK5, FAR2, EMP1, CHIT1, GLTP, CCNG1, KLK13, MAX, EXOC5, UCHL1, GPC3, RAP1B, SERINC3, PDZK1IP1, ADPRM, EFEMP1, AFP, ATP5PD, MEIS2,
KRT19, FDX1, FCN1, IFT52, TNFSF10, PPP1R3C, ADH5, DHRS9, GCA, FXYD5, SERPINB1, IGF2BP3, SESN1, SLC4A1, ACTA2, HACD3, FGFBP1, HSD11B2, STX12, CRNN, SOBP, GNS, FCGBP, MRPL40, SLC2A1,
SP140L, PRKCQ, CD48, TESC, LY75, PLCB1, BCL2A1, ERP44, TMBIM1, BCL11A, ORM1, TMED9, DKK1, CARMIL1, SPRR2B, PPP1R15A, MT2A, ANKRD13C-DT, GNAQ, YIPF5, ITIH2, CSRP2, CD53, TLR5, CARHSP1

Set: KCNG3
potassium channel, voltage gated modifier subfamily G, member 3. Voltage-gated potassium (Kv) channels represent the most complex class of voltage-gated ion channels from both functional and structural standpoints. Their diverse functions include regulating neurotransmitter release, heart rate, insulin secretion, neuronal excitability, epithelial electrolyte transport, smooth muscle contraction, and cell volume. This gene encodes a member of the potassium channel, voltage-gated, subfamily G. This member is a gamma subunit functioning as a modulatory molecule. Alternative splicing results in two transcript variants encoding distinct isoforms. [provided by RefSeq, Jul 2008] (NCBI Entrez Gene Database, 170850)
Link: https://ncbi.nlm.nih.gov/gene/170850
